# LJP007 PC3 24H-idelalisib-1.11

Organism: Homo sapiens
Source: Enrichr library LINCS L1000 Chem Pert
Set type: genes differentially expressed after treatment with a drug or compound
Resource: https://clue.io/

Up-regulated or higher (60):
- DEPP1 (DEPP autophagy regulator 1)
- CFI (complement factor I)
- SERPINA1 (serpin family A member 1)
- SERPINA3 (serpin family A member 3)
- ABCA8 (ATP binding cassette subfamily A member 8)
- AFP (alpha fetoprotein)
- DAXX (death domain associated protein)
- CFB (complement factor B)
- ANK3 (ankyrin 3)
- GPR37 (G protein-coupled receptor 37)
- CAP2 (cyclase associated actin cytoskeleton regulatory protein 2)
- CHST2 (carbohydrate sulfotransferase 2)
- PTPRN2 (protein tyrosine phosphatase receptor type N2)
- CXCL10 (C-X-C motif chemokine ligand 10)
- MARCHF6 (membrane associated ring-CH-type finger 6)
- NEDD9 (neural precursor cell expressed, developmentally down-regulated 9)
- DKK1 (dickkopf Wnt signaling pathway inhibitor 1)
- CPB1 (carboxypeptidase B1)
- PTGDS (prostaglandin D2 synthase)
- LRRC17 (leucine rich repeat containing 17)
- AKR1C1 (aldo-keto reductase family 1 member C1)
- CLU (clusterin)
- RTN1 (reticulon 1)
- HLA-DQA1 (major histocompatibility complex, class II, DQ alpha 1)
- GEM (GTP binding protein overexpressed in skeletal muscle)
- AKAP7 (A-kinase anchoring protein 7)
- C1RL (complement C1r subcomponent like)
- CX3CR1 (C-X3-C motif chemokine receptor 1)
- TNFSF10 (TNF superfamily member 10)
- SEL1L3 (SEL1L family member 3)
- ADH1B (alcohol dehydrogenase 1B (class I), beta polypeptide)
- NPY1R (neuropeptide Y receptor Y1)
- TM4SF1 (transmembrane 4 L six family member 1)
- NNMT (nicotinamide N-methyltransferase)
- CP (ceruloplasmin)
- AGTR1 (angiotensin II receptor type 1)
- FOXO4 (forkhead box O4)
- CREB1 (cAMP responsive element binding protein 1)
- SPP1 (secreted phosphoprotein 1)
- ACSL5 (acyl-CoA synthetase long chain family member 5)
- DRC9 (dynein regulatory complex subunit 9)
- SELENOP (selenoprotein P)
- CXCL14 (C-X-C motif chemokine ligand 14)
- TLE4 (TLE family member 4, transcriptional corepressor)
- TNC (tenascin C)
- HLA-DRB1 (major histocompatibility complex, class II, DR beta 1)
- ENDOD1 (endonuclease domain containing 1)
- DLK1 (delta like non-canonical Notch ligand 1)
- GRIA2 (glutamate ionotropic receptor AMPA type subunit 2)
- ELP1 (elongator acetyltransferase complex subunit 1)
- FEZ1 (fasciculation and elongation protein zeta 1)
- APOD (apolipoprotein D)
- EGR3 (early growth response 3)
- AKR1C2 (aldo-keto reductase family 1 member C2)
- CADM1 (cell adhesion molecule 1)
- ATXN1 (ataxin 1)
- SLC25A14 (solute carrier family 25 member 14)
- NTS (neurotensin)
- AQP1 (aquaporin 1 (Colton blood group))
- RPS4Y1 (ribosomal protein S4 Y-linked 1)

Down-regulated or lower (25):
ADIRF, ANXA6, ASCL1, CAV1, CCND2, CDC25B, GAS6, IGFBP4, IQGAP1, ITM2C, KRT8, MKNK2, NANS, NBL1, NFIB, PAPSS2, POSTN, SLC1A1, SLC39A8, SPINT2, TCEAL9, TGFA, TSPYL5, UGP2, VCAN
